Organism: Homo sapiens
Source: Enrichr library LINCS L1000 Chem Pert Consensus Sigs
Set type: genes differentially expressed after treatment with a drug or compound
Resource: https://maayanlab.cloud/sigcom-lincs/#/Download

Up-regulated or higher (243):
ENPP2 ELANE COL10A1 REPS2 NPR3 CTSZ SPOCK1 UGT2B17 MDFIC KBTBD11 RAB13 LYST RRS1 PPP1R10 PAN2 TFEC SLC3A1 TM9SF2 CNOT8 RAD50 SORL1 TKT BTBD3 MYO5C GPC4
NAXD GALNT3 EPCAM GPA33 COMMD3 FBP1 SLCO4A1 ZNF544 RPS6KA2 NEBL PLN FASN MS4A3 TRIB1 TNIP1 MAGEA3 NTM S100A9 APOLD1 SOX11 ADAMDEC1 DOCK9 TRAF5 CKB BLM
PRKACB GALNT7 MBOAT2 TNFRSF17 ARHGEF10 KCNJ15 IRX5 CAPRIN1 DACH1 EHD3 ADI1 COX17 GULP1 DCTN4 TULP4 CXCL13 ZFP36L2 RABEP2 CST1 SEMA6A CA2 CDC42EP3 SFTPB TMEM126B HMGCS2
RAB38 SCARB2 MYO1D CTSE CD52 COX7B S100A10 ICA1 MPO ESRP1 CDA LMO3 UBE2E1 CTNND1 COG2 ATP9A PLAU NDNF CEACAM8 ARHGAP32 COBLL1 LRBA SLC7A7 TIMM8B FAN1
RANBP9 CDCP1 SLC1A1 ZNF207 CXCL9 ZNF83 AMACR SULF1 FERMT1 MYH11 UQCR11 PLPBP EPN2 MAP3K5 PDZK1 CHGB MS4A6A QPCT MID1 EEF2 KCTD5 SATB2 ADCY9 CPA3 PAIP2B
CALD1 FCN3 POU2AF1 PELI2 GMCL1 WFDC1 TOX3 MUC1 FHL1 MTCL1 KRT18 HPCAL1 DSE DIAPH1 KRT20 MS4A1 CD99 ZNF587 CUX1 VPS28 ITGAE MAP7 FZD3 GNAS RGS13
MPRIP MEX3D ZDHHC11 ZNF586 GREM1 IL16 WNT5A CEACAM6 CYB5R2 SCNN1A FCGR3B LIMCH1 FASTKD1 DDX17 RAP1GAP2 MKI67 PEX7 PRKD3 POGK SLC7A11 S100A8 CD200 BLNK BPI RAB32
LEPROTL1 TARBP1 SCD ANOS1 MMP12 TPM2 VEGFC PAFAH1B1 GM2A AMIGO2 CLC ZNF264 FLT1 CXCL11 RPA3 MBD2 MTHFD1 TIMP3 FXYD3 PGBD5 CTPS2 MGAM ANXA3 FOXF1 LRRC19
SET EDEM1 UNC13B SKAP2 SRP72 NKTR S100P MYO6 BAZ2B FAM13A NDUFB4 CLIC4 PIP4K2B NFX1 FLRT3 MAN2B1 ACKR3 GALNT14 VAMP8 MED13L VIM OSBPL1A HBB LIPG SHC1
CHMP2A EPHA3 INHBA MAGEA6 GATM KCNN2 DEFA4 MAOA MAGEA12 COL4A3 SEL1L3 BCAR3 MOCOS CREBZF DNMT1 LRP4 TLR4 CTSC

Down-regulated or lower (248):
TES, THBS4, TMX4, NBL1, SPARCL1, PTX3, PCSK5, DIO1, SSB, NIPSNAP2, SERPINA7, A2M, MUC5B, UCHL1, SHMT2, NEFH, IFIT2, KLHL2, PLTP, PLOD2, PEG3, FRZB, ELOVL2, GGH, LAPTM4B,
FGFR1, KRT13, NFKB2, SLC2A3, CPM, CHL1, CAPN6, P4HA2, FNTA, PHLDA1, NFKBIE, AMBP, NMT2, SV2B, KLK6, TSPAN6, LGR5, SERPINA3, EIF5A, CYP1A1, SERPINB9, CRABP1, ARHGAP26, ARPP19, GLDC,
MDK, AK4, LMO4, ITIH2, MT1HL1, OAT, SNAP25, TCEA2, IFIT3, KRT15, ZIC1, SLC35E3, IL2RB, OLFML3, NFE2L3, TNFRSF1B, ABAT, CDKN1B, NUTF2, ALB, CYBA, CYP4B1, RAB40B, GPX3, CFB,
PTN, CSRP2, NT5E, DKK1, KRT23, OGN, FABP5, GDF15, MUC5AC, OASL, MUC16, NFAT5, STC2, PHF20, CALCA, APOA2, APOD, PTGES, PLD3, IL32, CCK, HLF, PTP4A3, MLF1, NFATC3,
COL6A3, ANXA1, ADGRG2, STAT3, FGG, TGFBR3, TXNIP, ISLR, CLTB, BPIFA1, SELENBP1, ALDH1A1, APOB, OPN3, HSPA2, PGC, ZFPM2, RGS4, TSPAN8, TRIM29, ACSL4, GABRP, APOH, GPX2, MAGED1,
ATP6V0E2, SELENOP, IGF2BP3, RARRES1, APOBEC3G, DAAM1, NDRG2, RTN1, KLK11, CCL4, PDLIM1, RBP1, TFPI2, ITM2A, PLA2G15, CRLF1, CHMP4A, IL17RB, GAS2, WFDC2, CLDN1, KLK10, FST, STATH, CXCL8,
SRPX2, PDLIM4, PKP1, RBBP6, HLA-DQA1, KRAS, TF, WT1, BIRC3, LGALS3, IGFBP4, LY6D, LY6E, IFI6, FOLR1, CDK4, IFITM1, COL21A1, TPPP3, CSRP1, EFHC2, TESC, SCGB1D2, TUBB2A, SERPINF1,
IGLL1, FAM171A1, IGFBP2, RFK, TUBA1A, TGFBI, RELN, NTS, PRKAR1A, CP, ASGR1, LYVE1, CFH, JUNB, RGL1, TSPYL5, FMOD, CX3CR1, CFI, MYBPC1, AKAP12, MT1G, FGL1, IKZF1, PELI1,
PRPF4, NRIP3, DLK1, TNFSF10, IGFBP1, B4GALT5, IFITM2, AHSG, GTPBP8, FXR1, BCL3, IFI27, SFRP1, AQP9, ERGIC2, FGB, GABARAPL1, PALMD, FGA, NDP, MICB, SOAT1, PHTF2, CAMK1, APOC2,
MT1H, VTCN1, CYP1B1, ICAM2, KRT17, SLC2A1, EFEMP1, DHRS2, BCHE, WIF1, CCND2, DRC9, KRT14, IL1RN, CCL20, COCH, TM4SF1, PLEKHB1, KRT5, C3, AFP, COL5A2, LSM5

Set: SA-1920080
